Organism: Homo sapiens
Source: Harmonizome dataset Tahoe Therapeutics Tahoe 100M Perturbation Atlas
Set type: drug perturbation
Association: gene-drug perturbation associations by differential expression of gene following drug perturbation
Measurement: gene expression by RNA-seq

Increased expression (100):
- FAM13A (family with sequence similarity 13 member A)
- DDX1 (DEAD-box helicase 1)
- HELZ (helicase with zinc finger)
- GBE1 (1,4-alpha-glucan branching enzyme 1)
- WDR45B (WD repeat domain 45B)
- HSP90AB1 (heat shock protein 90 alpha family class B member 1)
- AKAP12 (A-kinase anchoring protein 12)
- RBPJ (recombination signal binding protein for immunoglobulin kappa J region)
- UBR5 (ubiquitin protein ligase E3 component n-recognin 5)
- OGA (O-GlcNAcase)
- NPEPPS (aminopeptidase puromycin sensitive)
- DSCAM (DS cell adhesion molecule)
- ZNF292 (zinc finger protein 292)
- KMT2C (lysine methyltransferase 2C)
- CASC3 (CASC3 exon junction complex subunit)
- GOLGA4 (golgin A4)
- UBA6 (ubiquitin like modifier activating enzyme 6)
- REV3L (REV3 like, DNA directed polymerase zeta catalytic subunit)
- DTNA (dystrobrevin alpha)
- WAC (WW domain containing adaptor with coiled-coil)
- KMT2E (lysine methyltransferase 2E (inactive))
- TLK2 (tousled like kinase 2)
- DDIT4 (DNA damage inducible transcript 4)
- PTK2 (protein tyrosine kinase 2)
- RNF145 (ring finger protein 145)
- NAMPT (nicotinamide phosphoribosyltransferase)
- KDM3A (lysine demethylase 3A)
- SETD5 (SET domain containing 5)
- FNBP1 (formin binding protein 1)
- NDRG1 (N-myc downstream regulated 1)
- FNDC3B (fibronectin type III domain containing 3B)
- XPO1 (exportin 1)
- COPA (coat protein complex I subunit alpha)
- YEATS2 (YEATS domain containing 2)
- PFKFB4 (6-phosphofructo-2-kinase/fructose-2,6-biphosphatase 4)
- TOP2A (DNA topoisomerase II alpha)
- SSBP3 (single stranded DNA binding protein 3)
- MXI1 (MAX interactor 1, dimerization protein)
- ADGRG6 (adhesion G protein-coupled receptor G6)
- NUP58 (nucleoporin 58)
- CD46 (CD46 molecule)
- CCNY (cyclin Y)
- ESYT2 (extended synaptotagmin 2)
- MEF2A (myocyte enhancer factor 2A)
- EIF3A (eukaryotic translation initiation factor 3 subunit A)
- SUCO (SUN domain containing ossification factor)
- CD36 (CD36 molecule (CD36 blood group))
- CDH10 (cadherin 10)
- RNMT (RNA guanine-7 methyltransferase)
- MLLT10 (MLLT10 histone lysine methyltransferase DOT1L cofactor)
- SSBP2 (single stranded DNA binding protein 2)
- SPAG9 (sperm associated antigen 9)
- NBAS (NBAS subunit of NRZ tethering complex)
- SET (SET nuclear proto-oncogene)
- INSIG2 (insulin induced gene 2)
- EYA1 (EYA transcriptional coactivator and phosphatase 1)
- ZNF148 (zinc finger protein 148)
- PRRC2C (proline rich coiled-coil 2C)
- WDR43 (WD repeat domain 43)
- YTHDC1 (YTH N6-methyladenosine RNA binding protein C1)
- LUC7L3 (LUC7 like 3 pre-mRNA splicing factor)
- PPP1CB (protein phosphatase 1 catalytic subunit beta)
- PDE8A (phosphodiesterase 8A)
- RTN4 (reticulon 4)
- SCAF11 (SR-related CTD associated factor 11)
- PGK1 (phosphoglycerate kinase 1)
- ACSL3 (acyl-CoA synthetase long chain family member 3)
- KCTD3 (potassium channel tetramerization domain containing 3)
- QKI (QKI, KH domain containing RNA binding)
- AFDN (afadin, adherens junction formation factor)
- BCLAF1 (BCL2 associated transcription factor 1)
- CENPF (centromere protein F)
- LPIN1 (lipin 1)
- PPP2R2A (protein phosphatase 2 regulatory subunit Balpha)
- NGLY1 (N-glycanase 1)
- PDK3 (pyruvate dehydrogenase kinase 3)
- ARHGEF12 (Rho guanine nucleotide exchange factor 12)
- TNKS (tankyrase)
- HOOK2 (hook microtubule tethering protein 2)
- TBL1XR1 (TBL1X/Y related 1)
- MAP3K2 (mitogen-activated protein kinase kinase kinase 2)
- AKT3 (AKT serine/threonine kinase 3)
- HNRNPDL (heterogeneous nuclear ribonucleoprotein D like)
- PNISR (PNN interacting serine and arginine rich protein)
- PIK3C3 (phosphatidylinositol 3-kinase catalytic subunit type 3)
- CDON (cell adhesion associated, oncogene regulated)
- GIGYF2 (GRB10 interacting GYF protein 2)
- TOP2B (DNA topoisomerase II beta)
- NCKAP1 (NCK associated protein 1)
- CHD1 (chromodomain helicase DNA binding protein 1)
- ZNF654 (zinc finger protein 654)
- PSME4 (proteasome activator subunit 4)
- BNIP3L (BCL2 interacting protein 3 like)
- MDM2 (MDM2 proto-oncogene)
- PICALM (phosphatidylinositol binding clathrin assembly protein)
- LRRFIP1 (LRR binding FLII interacting protein 1)
- SREBF2 (sterol regulatory element binding transcription factor 2)
- ERRFI1 (ERBB receptor feedback inhibitor 1)
- SBF2 (SET binding factor 2)
- SNX13 (sorting nexin 13)

Decreased expression (100):
GAPDH IGF2 VCL ACTG1 FMN1 PTPRD LSAMP TLE4 ZSWIM6 NRG1 VMP1 SYT1 BCAS3 RPL23 RPL35A BPTF NALF1 EIF1 LGR5 RPLP1 RPL38 RPL19 VIM RNF213 EGR1
RPL34 IFI16 PARP14 PTPRK TPM1 LINGO2 RPS24 GLCCI1 TMSB10 ZNF804A BICD1 LRFN5 RPS23 RPL27 GREM2 PTMA SLIT2 RPL31 RPS19 COL1A1 STAT1 SLC25A37 FTL TMTC2 ANTXR1
ZBTB20 RPS12 RIGI PRKCA RPLP0 DPH6 INTS6 EIF2AK2 ADAMTS1 H3-3B MCL1 CPED1 PLPP1 TPT1 HNRNPC TPST1 PDZRN3 SIK2 ATRNL1 THSD4 UNC5C FNDC3A CACNB2 N4BP2L2 KLHL13
RPS27 MX2 TPM4 LOC112694756 FERMT2 STXBP4 SMYD3 RPS6 TENM4 PLAT STK38L RPL12 HAND2 IMMP2L CADM2 ACTN1 PCNX4 RPL9 TRPS1 AEBP2 TBX2 NFKBIZ CNTN4 RAB7A RPL32

Gene set: Glasdegib_CHP-212
Glasdegib perturbation in CHP-212 cell line (Tahoe Therapeutics)
